Set: CRCGN009_HEPG2_24H:M05
Species: Homo sapiens
Database: Harmonizome dataset Carcinogenome Chemical Perturbation Carcinogenicity Signatures
Description: di(2-ethylhexyl)phthalate 2.5 um perturbation at 24 h in HEPG2 (Carcinogenome)
Set type: small molecule perturbation
Association: gene-small molecule perturbation associations by differential expression of gene following small molecule perturbation
Measurement: gene expression by L1000 assay

Increased expression (48):
- INPP4B (inositol polyphosphate-4-phosphatase type II B)
- CYCS (cytochrome c, somatic)
- CBR3 (carbonyl reductase 3)
- RPP38 (ribonuclease P/MRP subunit p38)
- CCL2 (C-C motif chemokine ligand 2)
- MLLT11 (MLLT11 transcription factor 7 cofactor)
- CHMP6 (charged multivesicular body protein 6)
- E2F2 (E2F transcription factor 2)
- C2CD2 (C2 calcium dependent domain containing 2)
- HERC6 (HECT and RLD domain containing E3 ubiquitin protein ligase family member 6)
- MAP7 (microtubule associated protein 7)
- LCN2 (lipocalin 2)
- PPARG (peroxisome proliferator activated receptor gamma)
- MEF2C (myocyte enhancer factor 2C)
- TATDN2 (TatD DNase domain containing 2)
- HOXA10 (homeobox A10)
- AMDHD2 (amidohydrolase domain containing 2)
- UBQLN2 (ubiquilin 2)
- STK10 (serine/threonine kinase 10)
- CXCR4 (C-X-C motif chemokine receptor 4)
- GSTZ1 (glutathione S-transferase zeta 1)
- ADGRE5 (adhesion G protein-coupled receptor E5)
- GPER1 (G protein-coupled estrogen receptor 1)
- HDGFL3 (HDGF like 3)
- CHN1 (chimerin 1)
- ALDOC (aldolase, fructose-bisphosphate C)
- CLPX (caseinolytic mitochondrial matrix peptidase chaperone subunit X)
- ZNF589 (zinc finger protein 589)
- NOL3 (nucleolar protein 3)
- SH3D19 (SH3 domain containing 19)
- DENND2D (DENN domain containing 2D)
- MYBPH (myosin binding protein H)
- ZFP36 (ZFP36 zinc finger CCCH-type)
- RPL39L (ribosomal protein L39 like)
- MEST (mesoderm specific transcript)
- MYLK (myosin light chain kinase)
- BANP (BTG3 associated nuclear protein)
- NOTCH1 (notch receptor 1)
- HLA-DMA (major histocompatibility complex, class II, DM alpha)
- PPIC (peptidylprolyl isomerase C)
- IGHMBP2 (immunoglobulin mu DNA binding protein 2)
- CKM (creatine kinase, M-type)
- CHRDL1 (chordin like 1)
- FCHO1 (FCH and mu domain containing endocytic adaptor 1)
- MYL1 (myosin light chain 1)
- GARRE1 (granule associated Rac and RHOG effector 1)
- ACTA1 (actin alpha 1, skeletal muscle)
- SMPX (small muscle protein X-linked)

Decreased expression (33):
CAB39, LDHD, TLR4, OXA1L, UBE3C, CDC25B, TCTN1, HERPUD1, CSK, IARS2, NGRN, FIS1, PCNA, TXNDC9, SNX11, SLC35F2, MRPS2, DUSP11, SUPV3L1, HOXC4, EGF, CRTAP, HEATR1, DZANK1, ATP6V1B2,
FOS, PEX11B, NANOS3, CTNND1, LSM5, GCA, NFKBIE, ZNF318
